GPR125 knockdown 96h PC3
Homo sapiens, Enrichr library L1000 Kinase and GPCR Perturbations

Set type: genes differentially expressed after knockdown, knockout, mutation or overexpression of the named gene
Resource: https://clue.io/

Up-regulated or higher (300):
RPS18, HCRT, OR7E87P, CHRNB3, MVD, RPL41, TELO2, ZSCAN2, CFAP43, CATR1, CROCCP3, SLC25A30, BCAT2, GJA9, OR2J3, MIP, ANKRD26, UBXN1, FCAR, SYCE1L, PDPR, RAVER2, INTS3, MPL, SPAM1,
POU3F4, TCP10L, TAS2R8, SMR3A, KDM4D, SMG6, NHLH2, KIF24, GNAS, PRO2964, OR3A2, APC2, ADARB2, ABL1, GPR15, SPICE1, RPS23, ID2B, HMHB1, PPEF2, BBS9, SYNGR3, ZNF395, MIF, ACHE,
RARS2, DDX19A, GPN2, ZNF157, KRTAP9-9, ING1, TNKS, PAX4, NOL10, PBOV1, RPL7, LCOR, ZNF355P, ZNF41, RXFP3, NPBWR2, DHX35, FAM13C, PDIA2, LOC646934, IFNA1, CYSLTR1, IGSF9B, DHX29, ADAMTS20,
ZNF287, LINC01587, ZNF254, LOC57399, PPP4R2, PURG, TMEM212, ARHGEF11, ZNF480, CCAR2, KIF25, PSME1, IL22RA1, HRH4, ZBTB33, KEAP1, SLC4A10, SBF1, ZNF407, FGFR2, KIR2DL4, TACR3, LIMS3, TPT1, MBD2,
DIAPH2-AS1, UTP14A, PCDH11Y, SBNO1, CEP250, CABP5, SETD2, HES2, KIF25-AS1, ADCY10, KRTAP4-7, DIAPH3, PLA2G2E, SAP18, AFF2, PDS5B, SCN11A, CBLN1, EFNA2, CFAP68, CTAGE1, TNNI3K, KRT35, MYO3A, CYP2D6,
INSIG1, GCNT4, SP3P, H2AC4, IL12B, NOX3, MTRF1L, KXD1, SKIC2, CAMSAP1, MLH3, EEF1A1, CACTIN, VSIG10, KCNK13, WDHD1, ACSBG1, TLL1, AKIRIN2-AS1, TLCD3A, PHLPP1, CD320, GNL3LP1, DKFZP434C153, PUF60,
ADCYAP1, KLRC4, TMOD2, FAM224A, LOC389906, MLNR, MYO9B, BRCA2, PLCH1, KCNJ13, NEU3, PTH, RFNG, KCNB2, RPS10, CDH20, OR1E1, LOC441204, NRDE2, PLA2R1, OR2F2, FLJ13224, DBF4B, HNF4A, SLC18A1,
GIPR, NPHP1, NPVF, MTMR10, PDX1, RNMT, OR2B2, KNL1, IGHV5-78, EP400, USP49, GEMIN7, LRRC3, SNRNP200, LOC100287483, TRAPPC9, FLT4, GUCY2F, RAPGEF1, LATS1, CDK13, FAM186A, FLJ11292, DNAJC28, CNTN5,
USP29, MYB, GAPDH, PCDHB11, LOC100130331, TBCD, EFHC2, PLK4, PPARD, PFAS, ANKRD34C, ACOXL, TBC1D2B, GLRA1, MAGEB4, PCDHA2, WRNIP1, LOC51145, TBX1, B3GALT1, HUWE1, PPBPP2, MPIG6B, RTEL1, ARHGEF10,
SMARCA4, RPS2P45, ATXN3L, SCN10A, FLJ21369, BMS1, RPS13, HOXB8, RPLP0, CACNA1G, MIR622, ULK2, OXA1L, OPRM1, KLRA1P, H3C1, SMPDL3B, MTMR7, POU3F3, PPP1R17, OCM2, OR1G1, LAMB4, CHRNB4, RPS27,
DHX34, TMEM209, PAN2, PHAF1, MGC4859, DOCK6, CHD2, TUBGCP3, RREB1, FABP5, MLN, CACNA1C, RNF6, FSHR, CNTNAP3B, DNAJB12, GDF11, MTNAP1, TPT1P8, INPP5E, BPY2, DDR1-DT, MTHFD2, MTNR1A, KDM3A,
KRTAP2-4, SPO11, RPIA, CCDC40, ZNF780B, BRF1, ELAC2, GP6, LRIT1, PTPN6, LOC100505960, NUP188, ZNF484, SH3PXD2A, HCN4, EEF1G, GNAT3, PNLIPRP2, FSD1, PCDHB17P, BAIAP2L2, RFX3, OR11A1, ZNF81, MED14

Down-regulated or lower (300):
BMP6, PSG11, CLCN1, PRKACG, CASP2, GJA8, CADPS, ARHGAP1, FOXE3, HCG26, ZNF280A, OAZ3, GPATCH4, RARB, MTG1, PPP1R12B, ERICH1, MIEF1, PNPLA2, LOC100507284, ACOT9, NENF, EIF2B5, KCNA4, CDON,
PHEX, RNF185, ABCF2, PAK6, UBE2W, PRPS1L1, LOC100507619, ANAPC13, CIITA, R3HDM4, TUBB6, GLRX3, TSC22D3, ATF6B, NFATC4, POLR2K, PISD, APOOL, CACNA2D1, DTX2P1-UPK3BP1-PMS2P11, SLC22A8, MYL10, LIMK2, SIX2, EEF1E1,
DMWD, ADAM30, PCDHGA9, RDH16, TRIM27, ACAT2, MICALL1, SCAPER, TYW2, ELOVL6, YIPF4, CATSPERZ, KCNJ5, STAMBPL1, BRSK2, DSTYK, RND1, ADSS2, PCYT1A, THRA, LMF2, AK2, APBA1, ATR, RANGAP1,
PDE1B, DENND6B, RAB3D, ZNF529, AMELY, IFNA17, SLC4A5, ZNF767P, PGK2, PRR34, PEX13, PPP6C, PCBP3, DNAJA4, ZNF221, ADPRH, TMEM109, PRDM16, C5, DGCR8, CRTC1, PPIL2, ADCYAP1R1, ABCF1, RPS6KA6,
LOC145678, SYT5, CBR3, KSR1, POLDIP3, VGLL4, TRIM46, CA5BP1, ALX3, XRCC6, BTN2A3P, STK38, PMFBP1, AZGP1P1, AMN, SLC5A4, CPNE7, SLC49A3, PLSCR1, DGCR2, PLSCR2, CYLC1, KLK13, RAE1, P3H3,
P2RX2, TAF6L, FGF6, STAB2, ZNF384, DSTNP2, PPP2R2D, GGTLC1, GNAT1, MAPK11, ZNF672, HIVEP3, SLC25A46, LOC157562, TIMP1, PDK3, POU6F1, GFRA4, SYPL1, CRYZ, PCBD1, TRIM3, SPIN2A, SYN3, ATXN10,
ZNF764, BTRC, GOLGA8G, TM9SF3, CNKSR2, SMPD1, OR7E156P, TRIM17, ATF7, AQP2, ARHGAP33, TMEM59L, FAM153A, MAPK1, SCN2A, ANKRD27, MTHFR, HLA-DOA, DKFZP434A062, SLC30A3, NOL12, SCMH1, ATXN8OS, PRY, GABARAPL3,
NPLOC4, ARHGEF38, NRF1, HDGFL3, MSH3, HEYL, CAMK2A, DUSP3, CEACAM4, RTCB, MRPS16, TASP1, TTC38, CAMK1G, RUNX2, RAB11FIP5, CRYGA, PHKG2, CRELD1, TSPY1, RSF1, FGG, BTK, FCN2, SDHAF1,
ARF3, RGR, IFNA7, TTC13, KLHL1, TBC1D10B, DCLK2, SSR1, SLC22A6, PACC1, ART1, ABCB9, FGF23, DXO, LOC100131532, IL5RA, FGF16, SOX2, HRH2, GDF2, ATP6V1E1, FBXW10B, ARL4D, PDE11A, PLA2G6,
DNM1, FOXC2, OR5I1, IDE, ANKS1B, SSX7, INE1, SCAND2P, NKX3-1, ZNF467, FKRP, BCL7C, OPRL1, UBE2L3, GH2, CLDN14, LCAT, OR1F2P, KCNJ9, APOBEC3G, HYDIN, MED31, LPAL2, CCND3, ZSCAN12,
MS4A5, RPAIN, PHKA1, VRK3, IGHG1, KCNJ4, PRR3, RPS6KA4, MYCT1, ADAM20, GPR31, ZDHHC6, ZBTB7B, SLITRK2, CHKB, PARP2, TARBP2, STRN3, CRCP, SLC5A2, LPA, CPNE6, IL4R, ARMC7, HTR6,
CDK1, RAB27A, SLC7A2, PLAAT2, PDE10A, TBC1D29P, EHMT2, SLC5A5, CWC25, RRAGB, VAPB, CSTF1, DHRS7, THRB, ADO, LHX6, DDO, TULP1, PIN1P1, DIPK2B, TAS2R13, REG1CP, AURKA, LRRC75B, RBFOX2
